AB-63-OW35_0.1uM
Homo sapiens, Harmonizome dataset NIBR DRUG-seq U2OS MoA Box Gene Expression Profiles

Dose=0.1uM, Ketanserin, 5-HT2 Antagonists targeting HTR2A (Novartis, 3822)

Link: https://pubchem.ncbi.nlm.nih.gov/compound/3822
Set type: drug perturbation
Association: gene-drug perturbation associations by differential expression of gene following drug perturbation
Measurement: gene expression by RNA-seq

Increased expression (16):
DDTL, THOC6, RPL18A, MYL6, RPLP2, MANBAL, GPX1, CD81, LGALS1, EIF5AL1, COX8A, SELENOW, EDF1, CLIC1, RNF223, PXMP2

Decreased expression (2):
- UBAP1 (ubiquitin associated protein 1)
- TMEM45A (transmembrane protein 45A)
